NR2C2 knockdown 96h A375
Homo sapiens, Enrichr library L1000 Kinase and GPCR Perturbations

Set type: genes differentially expressed after knockdown, knockout, mutation or overexpression of the named gene
Resource: https://clue.io/

Up-regulated or higher (300):
AAMP ABCD1 ACOXL ACTG1 ADAM18 ADAM20 ADGB ADGRV1 AFF3 AGAP2 AKIRIN2-AS1 ALPG AMELY ANKRD36BP2 AP3B1 AP5Z1 APC2 APPBP2 ARHGEF15 ARSD ASIP ASMT BPY2 BTG4 BTNL3
C22orf46P C2CD2L C5AR2 CACNA1H CACNA1I CATR1 CBFA2T2 CCDC177 CCDC30 CCDC40 CCZ1 CD209 CDK13 CDKN2A-AS1 CDY1 CEP104 CEP41 CFAP43 CFAP44 CFAP69 CHD4 CHRNB3 CLXN CMA1 CMKLR2
CNTLN COX10 COX8A CPLANE2 CR1 CRYGA CSF2 CYLC1 CYSLTR1 DCAF13 DDX43 DELEC1 DGKE DMC1 DMP1 DNAH6 DNAH7 DNAI2 DNAJA4 DOC2A DRD2 DSCR4 EDA EXOSC1 FAM182B
FAM224A FAM66D FBXO4 FBXW10B FGF23 FLJ20712 FOXD3 FOXE3 FSCN2 FTSJ3 GABRG3 GATA2 GEMIN7 GJA9 GLP1R GLRA3 GP6 GPATCH8 GPR32 GPR37L1 GSTCD GYPE HEXA-AS1 HGC6.3 HMGXB4
HOXA2 HRH4 HS3ST3B1 HTR4 HYDIN ICMT ID2B IDUA IFNA10 IFNA4 IFNA6 IFNA8 IGH IL17A IL5 IL9R IRGC ITGAL JHY KCNC2 KCNH1 KCNK13 KDM8 KIAA0753 KIF17
KIF25-AS1 KIR2DL4 KIR2DS2 KIR2DS4 KIR2DS5 KIR3DL3 KLHL36 KLK13 KNL1 KRT19P2 KRT38 KRTAP1-3 KRTAP9-9 LAMA1 LARGE1 LCOR LDHAL6B LINC00115 LINC00328 LINC01558 LOC100130331 LOC100130741 LOC254896 LOC441601 LOC57399
LOC646934 LOC730227 LRP2BP LUZP2 MAGEB3 MAGEB4 MAGEC2 MAPK4 MAST4 MAU2 MC5R MROH9 MS4A5 MTNR1A MYL7 MYO7B NACA2 NCR1 NENF NEU2 NEUROD6 NOX3 NPHP4 NPPB NPY6RP
NR6A1 NRP1 NTN3 NUDT7 OCM2 OR10C1 OR1A1 OR2B6 OR2J3 OR3A2 OR7C1 OR7E24 OTOF PAOX PAX4 PCDH11Y PCDHA5 PCDHB12 PCDHB17P PDX1 PEX11A PHLDB1 PHLPP2 PITX3 PIWIL1
PLA2G2F PLCH2 PMS2P4 PNPLA2 POU3F4 PRDM10 PREX2 PRKN PROP1 PRPS1L1 PTH PYGO1 RAB11FIP3 RAB40A RAB40C RAD21L1 RARS2 RDH8 RER1 RFX3 RGS7 RHO RIC3 RNF40 RPL12
RPL13A RPL3 RPL30 RPL37 RPL7A RPLP0 RPS19 RPS2P45 RPS6 RREB1 S100A5 SAMM50 SBF1 SBSPON SCAND2P SEMA6A SEMA6B SIGLEC7 SLC12A4 SLC18A3 SLC30A4 SLC9A5 SLCO5A1 SLIT1 SNAPC3
SNTB2 SOX1 SP3P SPATA31C2 SPATA31F2P SPATA6L SPICE1 SPIN2A SSX3 SUGP1 SYCP1 SYT12 TAS2R7 TBC1D29P TBX1 TBX4 TCF20 TEX12 THPO TIGD6 TMEM156 TMEM254 TNPO2 TNXB TP53AIP1
TPT1 TPTE TREH TRPM6 TSNAXIP1 TTC21B UBE2L3 ULBP1 UNC5C URGCP VENTXP1 VIPR2 VPS39 VPS53 WFS1 XCL1 ZBBX ZC2HC1C ZFR2 ZMIZ2 ZMYND10 ZNF157 ZNF205-AS1 ZNF224 ZNF613

Down-regulated or lower (300):
RPL9 ZNF467 SLC12A3 CEP43 EGF NOL7 RAB28 ESRRB PRPSAP2 BTK CDC20 ITGB1 BUB1 RBM48 NOVA2 GTF3C2 CCND3 TMEM214 TFAP4 SBNO1 C3orf36 CCIN INVS MTNR1B DOK3
DCUN1D2 TRAIP LIPT1 DCAF17 MAPK14 CABP2 TTPA HTT LAMC3 IL36R OPRL1 LSS GRIA4 SIRT5 NUP54 BAZ2B CRACDL DCLK2 GPR107 NRL TULP1 LRRC75B CYP19A1 VPS54 BTRC
SEMA4F BACH1 PDAP1 PLA2G2E KDM4D TEX14 IBTK MC3R PNPO PTCH2 AGFG1 SLC68A1 GPR85 MCHR1 NAGLU SREBF2 TAF4B MAIP1 CTPS2 NOS2 CDK5R2 GUCY1A2 NT5M GBX2 PRORP
STRN DSTYK SRF SPACA1 GADD45GIP1 SMAD4 SCN1B HAUS5 NELFA HFE CRX ERCC8 RBBP6 KCNAB3 LSM14A CIRSR MRPL41 LMO1 LTBP4 CRYAA FZR1 ZNF221 PDCD5 IZUMO4 CATSPERG
KLHL35 GID4 DCAF1 CHRNE ADAMTSL2 BIN3-IT1 RBBP9 KLRG1 PITPNM1 GNAT2 FRS3 MAGI2 SLC8A1 CCDC134 KRIT1 SEC14L3 GABRQ ADORA1 FAM76A HIF1AN SIKE1 TRHR PSMD5 HNRNPH1 TRPM3
MAG TEX10 GRIK5 HOXD12 GSN-AS1 SCTR KCNJ9 KLF12 GEMIN2 ENDOD1 ALK PUF60 ZFAND1 THAP11 SYN3 CTSL C19orf73 HTR1D ORC2 OXCT2 PTGS2 RLBP1 ZNF35 CENPT CAMKMT
RPS23 CTDSPL DGUOK AMH CPNE3 CDC25B FSHR U2AF2 IL12RB2 PRKAA2 SMAD6 SUPT3H RPL32 SLC67A2 CNTN6 CYLD CCDC59 FRMPD1 COLQ ZNF318 SREK1 CRYBA1 TGOLN2 RASA3 ST8SIA3
CCNT2 CROCCP3 EIF5 SYMPK GLI2 PSG11 GPLD1 JMJD6 WDR33 SRRT RANBP3 INKA2 CHRNA9 DARS2 HDAC6 GSG1 PGRMC1 SSTR1 SLCO1B1 RBFA DPF3 TMC7 R3HDM1 RGN SEL1L
CCNB1 INPP5B LONRF3 TIMM9 TIMELESS CEMP1 PHAF1 RIF1 PLK1 RPL39 ZNF510 ATG10 LRIT1 BMP10 POU3F1 SH2D3A BTBD7 CBL RASSF8 HLA-DRB4 CPNE6 DCAF15 TAP2 MCL1 BORCS6
POMC TMEM183A LSM2 NFKBIB CLCNKB ANKRD49 PP14571 SPTLC2 CPSF6 TLR6 PCMT1 TLX3 AFF2 ACTMAP POP5 CWF19L1 PCNA METTL2B FBXO22 IDI2-AS1 IL1RAP PCDHGC3 SNCB ZNF335 SCN8A
POLR3F CNGA3 GRM8 BEAN1 GMEB2 MCF2L-AS1 SMIM2 SSTR5 GBF1 TRPC7 ANKEF1 FDFT1 DNTTIP2 USP27X RNF25 MS4A2 NOL10 PPP2R2B DXO GLYR1 EML2 PRKCA BFSP2 SYT5 CAMK2A
STAT6 SCNN1D DGCR5 SLC6A7 ADAM17 MAP2K7 USP34 BRIX1 PPP2R3C TACR1 GOSR2 GPR173 HTR7 CAMSAP1 GGCX TDRD3 LGALSL FBXO21 IP6K2 CDK2 CNOT3 ATF7 POMZP3 APAF1 SMIM7
